Set: CSNK2A1 knockdown 96h HCC515
Species: Homo sapiens
Database: Enrichr library L1000 Kinase and GPCR Perturbations
Set type: genes differentially expressed after knockdown, knockout, mutation or overexpression of the named gene
Resource: https://clue.io/

Up-regulated or higher (300):
NRXN3, RNF24, P2RX7, PIGL, IQSEC3, CYP2U1, DFFB, CDKN2D, RPL23AP53, KCNAB2, GPN1, SNRPN, SULT4A1, SNRK, PYCR3, PSG1, OBSCN, PAQR4, NDST3, PCF11, FAM76A, ZNF75D, ADAM22, ZNF589, HCG4B,
TCL6, SMARCA4, KLHL20, IQCK, RFX3, LTC4S, SCN7A, CTC1, HMHB1, RAC1, MAPK8IP2, IREB2, POLR1F, LRTM1, NUP93, ZNF354A, CYB5R4, CASP5, SEMA6D, SNAPC3, RNLS, MOK, F13A1, RERGL, CFAP74,
TMF1, SLC22A13, SGCD, SRD5A3, CLTCL1, CYRIB, ANKRD34C, PCDHA3, LOC100131510, L3MBTL1, AIMP2, ST6GALNAC2, CDS1, INSR, ASMTL-AS1, PRIM2, RPL39, VSIG10, CTNNAL1, AKIRIN2-AS1, GABRG2, CBLB, LOC100130741, RNF6, ZNF132,
TMEM74B, HERC4, REEP2, HSPA12A, RBM12, CLCN1, SLC24A1, TBX10, OR2H1, FAM149B1, GPR161, FCAR, IKZF2, LOC730227, ST3GAL4, STAT5A, LOC441204, SENP7, ARNT, R3HCC1L, TSN, MED31, ARL14, RRN3P1, TAS2R4,
CMKLR1, RGS6, BICD1, ADPRH, TAGLN3, OR7A17, KLHL12, GNL3LP1, MSH3, PRDM16, ADGRF1, PCNX2, KCNJ9, MDM2, B3GALT5, RFXAP, SLC28A3, KIAA1661, TEDAR, EXOG, TRAPPC11, SLC25A20, WDR5B, PARVA, MINDY3,
KPNA5, LIG4, PROP1, GABRG3, USP13, ZKSCAN5, STYK1, PSG11, RPS6KA6, CBX8, ASB1, RASAL2, ZNF112, CIRBP, WSCD2, PTPRR, RIMS3, KCNA10, RASA1, THAP9, ABRAXAS2, SMUG1, DNASE1L1, STK38, ATXN8OS,
PPP4R2, TACC1, TEX41, ELAC1, ANAPC13, IFNA6, TRIM36, PPIEL, PIMREG, ARHGAP26, LOC79015, CNTNAP3B, VAMP4, DIPK2B, ZNF550, LLPH, AP3B2, ZNF154, RNASEL, RPL8, OR5I1, REG1CP, FGF23, STK10, ATP2B3,
N4BP2L2-IT2, DPY19L1P1, PILRA, BBS7, LOC92249, SH2D3C, IDE, PARD6A, ARHGEF12, RIMS1, CRYBG2, SSBP2, MRPS11, ATP6V1D, PDE6D, VAV1, PYGL, ANKMY1, PFKFB2, LAMA2, HDGFL3, ZBTB14, ZNF614, OR7E47P, NSD3,
SAMM50, MAP1A, FEM1B, ZNF225, FKRP, SNAP25, PGGT1B, PBOV1, DOP1B, TBX1, EPS15L1, ZKSCAN8, FUBP1, RABIF, TAF13, ITSN1, GRIN2B, ATF7, NEUROD4, ZNF484, CAPN7, C11orf71, PTEN, ZBED4, H2AC15,
PRR5L, GRAMD4, TMEM151B, SLC19A1, PPFIA3, DCHS2, ARHGAP44, ZNF695, PRR3, ADGRE1, PLAAT2, CUL9, SOX2, IFNA21, PIGC, OMD, CTNS, KBTBD4, RNF39, PSG9, TRIP11, SPATA6, KLHL35, FYN, NPAT,
GPR75, SNX16, MAPK11, TSNAXIP1, BBS9, ZNF221, PAX1, TNFSF11, APC, HMGN2, EIF3F, BLZF1, ZNF135, TRMT5, JHY, MFAP3, PHKA2, ZNF43, PPEF1, LIG3, ABHD17B, RING1, ZNF549, SP2, RPH3A,
ZNF287, SCN8A, TTC9, CA7, ZNF711, NPY2R, EDRF1, SPACA9, GJC1, RHPN1-AS1, PAX3, ZMAT4, WNT8B, TUB, CCDC93, GNG3, GPATCH8, LZTS1, SRRT, P2RY1, SGSM3, CHRND, MINAR1, CNOT9, METTL18

Down-regulated or lower (299):
RPS13, SMIM14, HDDC2, RPS12, NOP14-AS1, RPS4X, ELOA2, RPS20, AAMP, MTSS2, FOXL1, SGTA, KLK15, ABCB9, AAAS, PTPN1, LOC100507164, FBXO24, GPR32, JAK3, KCNAB3, KRTAP5-9, NUP85, ADAM5, KLHL36,
AKAP6, HTR6, HNF1A, SIX5, BAZ2A, ELK1, PSMD2, BOK, RPS27A, HNF4A, GYPA, CTAGE1, PRDM8, PGP, MLL4, EFNA2, CNGB3, RPS18, NRBP1, SPACA1, CHRNA4, MYO7B, HERC3, HOXD9, DLGAP1,
RPS15A, FGF16, ACOX1, ADAM20, HTT, ASIC4, GPR135, PRRC2B, LRRC75B, NUP188, KNL1, GGCX, DNAJC8, TMEM94, NUDT7, SIGLEC8, RPSA, NOS3, TIMELESS, SCN2B, AMELY, OR10C1, NPFFR1, TRBC2, TLE6,
EDA, MTMR8, RNF17, NECTIN1, RPL9, MYCNOS, SLITRK2, GLRA1, NYX, KIF1C, CDH9, CRYGB, LZTR1, RIF1, PRR34, TEF, MIP, KRT36, POU3F1, AVPR1B, SAA3P, RPLP0, OPRL1, H2BC15, KCNC3,
RBMY2FP, PGK2, FASTKD4, CSF2, UBE2L3, CIITA, TRIO, QPCTL, GADD45GIP1, MAP2K7, RBMXL2, GAD2, HAND2, TAF7L, TCP10L, LAP3, LOC257152, CDH8, IBA57, CYSLTR2, HUWE1, PPARD, OR2B6, MASP1, CACTIN,
RPL30, NACA2, RPS6, CYP19A1, SLC35E2A, NAA11, WDR59, PAPPA2, HMOX2, MIA2, RPL7, RPS3A, GSC2, CCDC57, CCDC70, RPS29, CCNB1, FBXW10B, PIN1P1, PREX2, DOT1L, DKKL1, GP6, POU6F1, DNAH2,
ADAMTS8, VAC14, KHSRP, SMAD6, RPS15, TBC1D29P, SOX14, ATAD5, RPL7A, ENTPD2, RRP1B, CYLC1, RAD51, GPR25, OTUD7B, ETV3, LINC00652, SYT12, GPR52, BAZ2B, CABP2, ADRA1B, COL19A1, GIPR, RPL32,
DDR1-DT, FZD9, GYPE, OR2H2, PPIA, ZNF771, EEF1A1, SLC2A4, POLG2, LOC57399, POFUT2, EYA3, FOXD3, GJA9, LOC80054, MYL10, ADRB3, GPR50, SLC35F2, MAPK4, LRP10, U2AF2, SQSTM1, NDUFAF5, CCT8L2,
ACVR1B, CHRNE, CDK13, MRPL58, B4GALT2, OR7E24, MELTF, OR3A1, SLC5A4, OR12D3, NR6A1, RCE1, FOXB1, TXNRD2, LOC100131532, WRNIP1, CRYGA, TXNDC9, CNGB1, CDK10, NIN, ABCD4, LPAR4, PIWIL2, C13ORF41,
PIK3R2, RPL17, MXD4, CDKL2, RPS24, GUCY1B2, FARS2, LOC145678, RPLP1, RPS16, NMUR1, PDX1, ADAMTS12, SEC14L4, ART1, IDUA, ST8SIA5, CDY1, FZR1, KIAA0087, SPO11, LOC400084, CYP2A13, ZFP36L1, YME1L1,
ZNF236, LINC03124, ACTL7B, TRPC3, P2RX2, EXOC6B, P2RY4, CACNG5, PKMYT1, FOXE3, FBXO11, CYLC2, OR2F2, HCRTR1, OPRD1, RXFP3, KIR3DX1, RPL23A, TOP3B, KLHL22, HOXA6, TCP10L3, IGHG1, OR10H2, PRKAG2,
GUCA1A, GYPB, XCR1, RAP1GAP, GRIP1, DRD4, GNRH1, SMIM2, TPT1, TNP2, COPE, SLCO5A1, CPLX2, TRBV10-2, SMAD9, RPL21, F2RL3, HGC6.3, SIRT4, PRDM13, IRGC, GPR22, RPL41, ETV2
